Organism: Mus musculus
Source: Enrichr library Gene Perturbations from GEO
Set type: genes differentially expressed after knockdown, knockout, mutation or overexpression of the named gene
Resource: http://www.ncbi.nlm.nih.gov/geo/

Up-regulated or higher (404):
Arhgap20, Mir29a, Zfp280d, Cyp2b10, Rnf125, Cetn4, Zfp280c, Actr6, Brix1, Or1o3, D130046C19Rik, Nup54, Fra10ac1, Eif2s2, Mllt3, Calb2, Azgp1, Senp6, Chmp1b, Arid4a, Ell2, Ube3a, Timcc, Anp32e, Atp6v0d2,
Ankrd42, Psmc6, Ifit1bl2, Socs4, Fnbp1l, Fer, Top1, Teddm3, Sult1d1, Or8g2, Rlf, Tceal9, Caap1, Tex24, 4930433N12Rik, Or5m5, Mysm1, Igk-V1, Kdm7a, Zfp931, Srek1, Cnot4, Or10al5, Gm10551, Chac2,
Ccdc152, Ttpa, Spa17, Arfip1, Or5ac16, Vmn1r53, Gadd45g, Rock1, Or4p23, Treh, Vmn1r19, Coro2a, Lce1d, Reg2, Setd2, Serpina1c, Galnt3, Diaph2, Zbtb26, Rbm12b2, Ppwd1, Nudt11, Mir568, Srd5a2, BC117090,
Ugt2a3, Dld, Fahd1, Rab11fip2, Cyp2d12, Or55b4, Nol10, Gtpbp4, Abcb1b, Igkj1, Eloc, Vmn1r82, Nipbl, Zfp825, Mir124a-1, Jak2, Zfp943, Or5b106, Cish, Pum3, Qser1, Mirlet7f-1, Gas5, Zfp974, Kif18a,
Myo9a, Zfp160, Etfrf1, Smarca5, Rdh19, Rmdn1, D630023F18Rik, Prl7c1, Gbp9, Man1a2, Usp15, Ssxb10, Lipo1, U90926, Tshr, Vmn1r22, Nfil3, Igkv10-96, Zfp442, Ramacl, Sem1, Ndp, Slc8a1, Fam133b, Usp1,
Irs2, Meig1, Mir505, Cep15, Calb1, Epc2, Suz12, Or8d4, Ppp4r2, Nsrp1, Upf2, Zfp654, Clca1, Pcf11, Snora2b, E230001N04Rik, Thoc2, AI503316, Paqr9, Rps25, Vmn1r25, Snrpe, Taok1, Calml4, Fgfr1op2,
Nr1h4, Cbx3, Vbp1, Vmn1r45, Gpr21, Ssb, Fnd3c2, Csta2, Zfp459, Rbm39, Pals1, Or1o11, Mir106a, Lrrc63, Tasor, Zfp644, Tlk1, Cd46, Gm128, Smc5, Clock, Rbbp8, Trim33, Zbtb6, Cul3,
Pex1, Ctdspl2, AY702103, Rpgr, Nat2, Dnal1, Rasa1, Trim30e-ps1, Tspan8, Trpv5, Atg3, Fxyd6, Or4b1c, Or5m11, Defb1, Cdadc1, Mir30a, Iws1, Mafb, Cep350, Ythdc1, Zfp711, Scn2b, Rbm17, Klrh1,
Mpzl2, Sp140, Gm10509, Rida, Uchl3, Akr1b7, Cyp2c39, F630048H11Rik, Hrg, Hnrnpu, Nemf, Zfp955b, Grm5, Pnpla8, Zranb2, Usp16, Gdap10, Lztfl1, H2ac4, Tmem267, Bco2, Angptl7, Slc9a4, Orc4, Naa15,
Hpd, Kif20b, Sh2d1b2, Zfp932, Strn3, Vmn1r69, 1700006J14Rik, Eif2s3y, Esco1, Frg1, Ccdc90b, Zfp329, Afm, Rps6kb1, 6330407A03Rik, AU019823, Strbp, Pds5b, Rnpc3, Nepn, Rapgef6, Hnrnpa2b1, Cwf19l2, Aatf, Xlr3b,
Or7a39, Defb51, Rhov, Malat1, Scel, Cep128, Zfp830, Trps1, Emx2, Gm5114, Slc26a4, Kcnj2, Mir380, Etfa, Atad2b, Or2l13, Mir186, Set, Or4x15, LOC102634490, Zfp65, Cenpq, Vmn1r33, Zc3h12b, Mier1,
Zfp810, Prlr, Polr3e, S100g, Cfap69, Hey2, Snord52, Vmn1r34, Rock2, AI504432, Cpeb4, Snrpf, Or5k16, Tpr, Krtap9-22, Rab18, Saa2, Pcm1, Zfp937, Scoc, Mir350, Zfp617, Mia2, Msmo1, Ap1s2,
Nufip2, Ccdc141, Klk1b11, Timm21, Luc7l3, Cebpz, Rnf170, Pcmtd1, Map2, Trib2, Larp1b, Pnpt1, Slco1a1, Resf1, Eea1, Atp11c, Il18, Hnrnpa3, Nek1, Khdc1a, Iqgap2, Eri2, Mir107, Zfp960, Wdr53,
Hltf, Phf3, Vmn1r20, Or8b53, Rsbn1l, Ppp4r3b, Spag9, Mir672, Serpina1b, Rap1a, Lonrf1, Zfp518a, Ift57, Serpina1d, Them4, Defb48, Prl2c5, Klk1b9, Slc7a12, Arl6ip6, Nol7, Gnl3, Kif5b, AI987944, Tlcd2,
Smc3, Tomm70a, Med21, Vmn1r172, Or13a25, Mir98, Asb15, Cops2, Aldh1a7, Neurod4, Magea6, Zfp983, Thap2, Tbk1, Vmn1r159, Cdc42bpa, Igk-V28, Nedd4, Sos1, Zfc3h1, Atp11b, BC005561, Zfp85, Purg, Chuk,
Scn2a, Sarnp, Cyld, Or13p5, Skic3, Cntrl, Gm20939, Rangrf, Mir30c-2, Sbno1, Cpb2, Slmap, Kbtbd8, Msh3, Mospd1, Tprkb, Taf7l2, Cyp2c67, Or2at1, Ppp2r5a, Tax1bp1, Or6c6c, Zfp975, Mir374b, Ube2v2,
Capn7, Gm4787, Myef2, Gm10768

Down-regulated or lower (195):
Rsph4a, Padi4, Hspb2, Chodl, Or10q1, Vmn1r86, G630022F23Rik, Sik3, Mir20b, Or6z6, Il1rapl2, Trim34a, Prss51, Prss21, Ankrd35, Jhy, Or5p70, Sidt1, Alas2, Sprr1b, Oxt, D030028M11Rik, Ighv3-6, Bdkrb2, Lrrc26,
Plin1, Or11g1, Etv4, Slc22a15, Nxpe4, Trappc4, Or5d37, Krtap14, 4921509C19Rik, Dnajc5g, Chrna3, Prol1, Mir299a, Chrnb4, Hbb-bt, Gc, Or10a2, Zfp534, Olfr908, Klk11, Hbb-b1, Or11g24, 4930483J18Rik, H4c11, Mup2,
Zfp268, Phlda2, Sgo2b, Ms4a13, Or1e17, Zdhhc22, Ccn1, Alb, Hyou1, Fabp1, Sult2a6, Gm1971, Sult3a2, Mup20, Bcas1, Mir345, Arxes2, 9430060I03Rik, Vrk2, Tubb4a, Cxcr2, Or10g1b, Nmbr, Htr3a, Svs3b,
Cfd, Nxpe2, Rag2, Or13c7c, Sdhd, Usp2, Ros1, Krt15, Phlda3, Mrps21, LOC433053, Cd1d1, Slc14a2, Reep1, Gm5142, Pabir3, Or7e170, Akr1c18, Cfap68, Stra6, Lce6a, Pdia2, Nicol1, Or9a7, 2310030G06Rik,
Npy1r, Cidec, Pitx1, Vmn1r228, Retn, Psca, Or1j4, Nuak2, Mup1, Gm9899, Or52h1, Id1, Or8k18, Zfp658, Pfpl, Hs3st2, Tprg1, Dmp1, Gadd45a, Zfp488, Glp2r, Defb7, Dlx2, Kcne3, Mir130a,
Socs1, Apoc4, Bcl6, Ifit3b, Or5m11b, Or2aj6, Mog, Cyp3a11, Spata31d1a, Ces1g, Cyp2d11, Usp17ld, Iqcf5, Or4a2, Speer4a1, Gh, Cidea, Cldn14, 4930581F22Rik, BC080696, Alg9, LOC100048884, Rgs10, Drd5, Ceacam9,
Ltb, Cd28, LOC435333, Mup7, Lce1c, Il2, Lipm, Hcar2, Coxfa4l3, C2cd4a, Adipoq, Or12k5, Apol7c, Klf4, Cdk5rap1, Vwc2, Or14c40, Igkv1-135, Wee2, A3galt2, Mfrp, 6030498E09Rik, Hba-a1, Heatr9, Cnih3,
Gpr61, Ccr8, Zbtb8b, Dnajb8, Or10ag57, Ube2l6, Or13a22, Adgrf1, Dmrtc1c2, Rax, Capn11, Upk1a, Pdyn, Saa4, Zfp389, Nutm1, Or8g50, Gm136, Cd160, Prss52

Gene list: Usp2 KO mouse GSE43517 sample 47
Study: GSE43517
